Gene list: CPC001 HCC515 6H-BRD-K62310379 (fluticasone propionate)-10.0
Species: Homo sapiens
Database: Enrichr library LINCS L1000 Chem Pert
Set type: genes differentially expressed after treatment with a drug or compound
Resource: https://clue.io/

Up-regulated or higher (80):
- ABCD3 (ATP binding cassette subfamily D member 3)
- ADH5 (alcohol dehydrogenase 5 (class III), chi polypeptide)
- ALMS1 (ALMS1 centrosome and basal body associated protein)
- ANKRA2 (ankyrin repeat family A member 2)
- ANKRD26 (ankyrin repeat domain 26)
- ANO3 (anoctamin 3)
- ANXA7 (annexin A7)
- APOBEC3A (apolipoprotein B mRNA editing enzyme catalytic subunit 3A)
- APOBEC3B (apolipoprotein B mRNA editing enzyme catalytic subunit 3B)
- APOE (apolipoprotein E)
- APOOL (apolipoprotein O like)
- ARFIP1 (ARF interacting protein 1)
- ARHGAP11A (Rho GTPase activating protein 11A)
- ARHGAP12 (Rho GTPase activating protein 12)
- ARID4B (AT-rich interaction domain 4B)
- ARID5B (AT-rich interaction domain 5B)
- ARMH3 (armadillo like helical domain containing 3)
- ATF4 (activating transcription factor 4)
- ATP5PF (ATP synthase peripheral stalk subunit F6)
- AURKA (aurora kinase A)
- BEX4 (brain expressed X-linked 4)
- BTBD2 (BTB domain containing 2)
- BTF3P11 (basic transcription factor 3 pseudogene 11)
- C11orf71 (chromosome 11 open reading frame 71)
- CASC3 (CASC3 exon junction complex subunit)
- CCDC59 (coiled-coil domain containing 59)
- CCNB2 (cyclin B2)
- CCT8 (chaperonin containing TCP1 subunit 8)
- CFLAR (CASP8 and FADD like apoptosis regulator)
- CLOCK (clock circadian regulator)
- CNPY3 (canopy FGF signaling regulator 3)
- COPS8 (COP9 signalosome subunit 8)
- CTSE (cathepsin E)
- CYP1A2 (cytochrome P450 family 1 subfamily A member 2)
- DCAF6 (DDB1 and CUL4 associated factor 6)
- FRMD8 (FERM domain containing 8)
- GMFB (glia maturation factor beta)
- GRM5 (glutamate metabotropic receptor 5)
- HDGF (heparin binding growth factor)
- HDGFL3 (HDGF like 3)
- HGD (homogentisate 1,2-dioxygenase)
- HNRNPA3 (heterogeneous nuclear ribonucleoprotein A3)
- INPP5B (inositol polyphosphate-5-phosphatase B)
- ITGA8 (integrin subunit alpha 8)
- ITGB4 (integrin subunit beta 4)
- KAT8 (lysine acetyltransferase 8)
- KCNK15 (potassium two pore domain channel subfamily K member 15)
- KCNQ2 (potassium voltage-gated channel subfamily Q member 2)
- LAP3 (leucine aminopeptidase 3)
- LDB3 (LIM domain binding 3)
- LGI1 (leucine rich glioma inactivated 1)
- MAGI1 (membrane associated guanylate kinase, WW and PDZ domain containing 1)
- MAP4K5 (mitogen-activated protein kinase kinase kinase kinase 5)
- MAP7D1 (MAP7 domain containing 1)
- NPAS2 (neuronal PAS domain protein 2)
- NPHP4 (nephrocystin 4)
- NT5C (5', 3'-nucleotidase, cytosolic)
- NTRK2 (neurotrophic receptor tyrosine kinase 2)
- OLFML1 (olfactomedin like 1)
- PPP1R9A (protein phosphatase 1 regulatory subunit 9A)
- PRCP (prolylcarboxypeptidase)
- PRDM16 (PR/SET domain 16)
- PREPL (prolyl endopeptidase like)
- PTPRJ (protein tyrosine phosphatase receptor type J)
- QKI (QKI, KH domain containing RNA binding)
- RNH1 (ribonuclease/angiogenin inhibitor 1)
- RPAIN (RPA interacting protein)
- SEC23A (SEC23 homolog A, COPII component)
- SNAP25 (synaptosome associated protein 25)
- SYNRG (synergin gamma)
- TAF4 (TATA-box binding protein associated factor 4)
- TAF6 (TATA-box binding protein associated factor 6)
- TBC1D1 (TBC1 domain family member 1)
- TCF12 (transcription factor 12)
- TIPARP (TCDD inducible poly(ADP-ribose) polymerase)
- TNFRSF11B (TNF receptor superfamily member 11b)
- TRIM13 (tripartite motif containing 13)
- URI1 (URI1 prefoldin like chaperone)
- WIPF2 (WAS/WASL interacting protein family member 2)
- ZNF132 (zinc finger protein 132)

Down-regulated or lower (92):
- ABCA6 (ATP binding cassette subfamily A member 6)
- ABCB6 (ATP binding cassette subfamily B member 6 (LAN blood group))
- ADGRB3 (adhesion G protein-coupled receptor B3)
- ADIPOR2 (adiponectin receptor 2)
- ADK (adenosine kinase)
- AK2 (adenylate kinase 2)
- AMACR (alpha-methylacyl-CoA racemase)
- AOAH (acyloxyacyl hydrolase)
- APEH (acylaminoacyl-peptide hydrolase)
- AQP1 (aquaporin 1 (Colton blood group))
- ARHGAP35 (Rho GTPase activating protein 35)
- ASMT (acetylserotonin O-methyltransferase)
- ATP6V1C1 (ATPase H+ transporting V1 subunit C1)
- ATP6V1D (ATPase H+ transporting V1 subunit D)
- ATXN7L1 (ataxin 7 like 1)
- BBLN (bublin coiled coil protein)
- BCLAF1 (BCL2 associated transcription factor 1)
- BHLHE40 (basic helix-loop-helix family member e40)
- BTN2A2 (butyrophilin subfamily 2 member A2)
- BUB1 (BUB1 mitotic checkpoint serine/threonine kinase)
- CARMIL1 (capping protein regulator and myosin 1 linker 1)
- CBX3 (chromobox 3)
- CCNF (cyclin F)
- CD44 (CD44 molecule (IN blood group))
- CDHR1 (cadherin related family member 1)
- CFLAR (CASP8 and FADD like apoptosis regulator)
- CIB2 (calcium and integrin binding family member 2)
- CLDN7 (claudin 7)
- CLN3 (CLN3 lysosomal/endosomal transmembrane protein, battenin)
- CLN5 (CLN5 lysosomal BMP synthase)
- CLN8 (CLN8 transmembrane ER and ERGIC protein)
- CMAS (cytidine monophosphate N-acetylneuraminic acid synthetase)
- CPNE6 (copine 6)
- CREBL2 (cAMP responsive element binding protein like 2)
- CREM (cAMP responsive element modulator)
- CTRB2 (chymotrypsinogen B2)
- CTTN (cortactin)
- CYP3A43 (cytochrome P450 family 3 subfamily A member 43)
- CYP4F11 (cytochrome P450 family 4 subfamily F member 11)
- DCAF8 (DDB1 and CUL4 associated factor 8)
- DDX3X (DEAD-box helicase 3 X-linked)
- DLEC1 (DLEC1 cilia and flagella associated protein)
- EHD3 (EH domain containing 3)
- ERLIN1 (ER lipid raft associated 1)
- FBXO7 (F-box protein 7)
- FDFT1 (farnesyl-diphosphate farnesyltransferase 1)
- FXYD7 (FXYD domain containing ion transport regulator 7)
- GCAT (glycine C-acetyltransferase)
- GDPD5 (glycerophosphodiester phosphodiesterase domain containing 5)
- GFI1B (growth factor independent 1B transcriptional repressor)
- GOLGA2 (golgin A2)
- GRN (granulin precursor)
- GTF2E2 (general transcription factor IIE subunit 2)
- HLF (HLF transcription factor, PAR bZIP family member)
- HLTF (helicase like transcription factor)
- HSD17B11 (hydroxysteroid 17-beta dehydrogenase 11)
- HSD17B12 (hydroxysteroid 17-beta dehydrogenase 12)
- HSPA1A (heat shock protein family A (Hsp70) member 1A)
- IGFBP6 (insulin like growth factor binding protein 6)
- INPP5D (inositol polyphosphate-5-phosphatase D)
- KCNJ12 (potassium inwardly rectifying channel subfamily J member 12)
- KCNK5 (potassium two pore domain channel subfamily K member 5)
- KIF18B (kinesin family member 18B)
- KPNA6 (karyopherin subunit alpha 6)
- LINC00472 (long independently transcribed non-coding RNA 472)
- MAPKAPK2 (MAPK activated protein kinase 2)
- MELK (maternal embryonic leucine zipper kinase)
- NPBWR2 (neuropeptides B and W receptor 2)
- NPR2 (natriuretic peptide receptor 2)
- NR0B1 (nuclear receptor subfamily 0 group B member 1)
- NR0B2 (nuclear receptor subfamily 0 group B member 2)
- NR2F6 (nuclear receptor subfamily 2 group F member 6)
- NUS1P3 (NUS1 pseudogene 3)
- PAN2 (poly(A) specific ribonuclease subunit PAN2)
- PHKG2 (phosphorylase kinase catalytic subunit gamma 2)
- PLSCR1 (phospholipid scramblase 1)
- PMPCA (peptidase, mitochondrial processing subunit alpha)
- PNLIPRP2 (pancreatic lipase related protein 2 (gene/pseudogene))
- PPID (peptidylprolyl isomerase D)
- PTBP2 (polypyrimidine tract binding protein 2)
- PTPRA (protein tyrosine phosphatase receptor type A)
- RAC2 (Rac family small GTPase 2)
- RARB (retinoic acid receptor beta)
- RECK (reversion inducing cysteine rich protein with kazal motifs)
- SNX6 (sorting nexin 6)
- SPAG7 (sperm associated antigen 7)
- SPTAN1 (spectrin alpha, non-erythrocytic 1)
- TAF7L (TATA-box binding protein associated factor 7 like)
- TCERG1 (transcription elongation regulator 1)
- TFAP2A (transcription factor AP-2 alpha)
- TMEM97 (transmembrane protein 97)
- ZNF91 (zinc finger protein 91)
